Gene set: FZD2
Species: Homo sapiens
Database: Harmonizome dataset CM4AI KOLF21J CRISPRi Gene Perturbation Atlas
Description: frizzled class receptor 2. This intronless gene is a member of the frizzled gene family. Members of this family encode seven-transmembrane domain proteins that are receptors for the wingless type MMTV integration site family of signaling proteins. This gene encodes a protein that is coupled to the beta-catenin canonical signaling pathway. Competition between the wingless-type MMTV integration site family, member 3A and wingless-type MMTV integration site family, member 5A gene products for binding of this protein is thought to regulate the beta-catenin-dependent and -independent pathways. [provided by RefSeq, Dec 2010] (NCBI Entrez Gene Database, 2535)
Set type: gene perturbation
Association: gene-gene perturbation associations by differential expression of gene A following perturbation of gene B
Measurement: gene expression by RNA-seq

Increased expression (242):
AJM1, SKOR2, SSTR5, TUBA3E, STAR, CLIC5, KLK7, NUTM2G, ROBO4, THBD, GYPB, KCNT1, SLC22A10, RP1, SSTR1, C1orf105, LIPT2-AS1, WDR87, SEPTIN12, KCNA5, CFAP107, CST4, NFILZ, TEX38, SLC23A3,
LILRB3, GFI1, IZUMO3, FOXA1, GABRA6, ASPDH, PPBP, UCP1, OR1A1, CRYAA, BIRC7, RAPSN, LRRC74A, CCDC87, METTL21C, CYP4B1, OR6B1, GPD1, OR1G1, MYOZ2, OR4M2, SLC10A6, CYP4A22, THEMIS, SFTPB,
ARRDC5, DLL4, NPIPA3, GNRH2, OR5V1, MUC22, CRYGA, TBATA, OCSTAMP, CIMAP1A, CAPN9, CD300LF, ADGRG7, FMOD, C1QTNF9B, TREX2, SAG, ASB9, GATA3, CLDN14, ZAR1, SMIM32, DPEP2NB, NOTCH2NLB, PEAK3,
GARIN5B, SPATA31G1, MINAR2, TCIM, ERVW-1, OR7D2, CCDC42, RABEPK, GOLGA7B, IZUMO1, TBX20, C7orf57, SLC22A16, HRH1, TNFRSF13B, ZNF503, IL6, TFEC, DYNAP, LTF, WDR93, PCDHGC4, TIMD4, IL1RN, PGA5,
C9, C1QTNF1, FAM180A, RGS8, KLF4, OR10R2, DQX1, CST9, EDN2, FAIM2, SPO11, TCEA3, KRTAP5-10, AKR1B10, ERVV-2, LRRC46, FNDC1, OR9Q1, CHRFAM7A, POU4F1, MAGEB17, SPATA4, CPA4, SLC25A31, CYP2D6,
SOSTDC1, OTOP3, DLX1, HSD17B13, ZC3H12D, FGG, UTS2B, ZC3H11D, IGF2, CDRT15L2, KLK12, CHI3L2, VWA3B, LRRC25, LY6G6D, HUS1B, PRND, SERPINB2, ACKR1, PLA2G12B, VMO1, PPY, PRM1, WFDC10A, CCDC166,
SLC36A2, SMPD3, TMEM156, CLEC18A, PRSS56, C10orf105, BCL2A1, TEX35, CLEC18B, ALOX5AP, CALML5, PF4V1, ADRA1B, LEP, PSD2, RASGRF1, SRC, SERP2, RIC8A, INSM1, UPK1A, FTH1, RPP38, TSEN54, DHX33,
FTO, SLC67A2, CCNE1, SUMO3, EFR3B, RPL14, DAAM2, NPAS1, ANP32B, NOC4L, CDHR1, ZNF446, SPINT2, GTF2H3, ATP5MGL, ITPRID1, GUCY2F, CERT1, ZNF846, CYB5D2, PLAU, CMPK2, ADAP1, PABPN1, PLAA,
HMSD, EXOSC7, TUBA3D, AP1S1, NBR1, RAB3IP, TTC14, RPL8, MAEA, SULT4A1, MAP3K3, BCAT1, SHPRH, MVB12A, RING1, ARPC5, RBM3, TRAK2, DHRS11, EIF3M, RTCB, CACYBP, CSNK1D, CLN3, ACTRT3,
SLC38A2, DEGS1, LPXN, TAPT1, MAP3K7, OLFM1, RPL18, KPNB1, ARMCX5, GPRASP1, TOP2A, CYBA, CALCB, HMGB1, TNRC18, ZNF136, NACA

Decreased expression (137):
- LOC124902436 (talanin)
- GPR183 (G protein-coupled receptor 183)
- STARD6 (StAR related lipid transfer domain containing 6)
- ADRA1A (adrenoceptor alpha 1A)
- FOXJ1 (forkhead box J1)
- OVGP1 (oviductal glycoprotein 1)
- ASPA (aspartoacylase)
- SMIM47 (small integral membrane protein 47)
- MYRF (myelin regulatory factor)
- TMEM215 (transmembrane protein 215)
- BLNK (B cell linker)
- SPDYE2B (speedy/RINGO cell cycle regulator family member E2B)
- CLCNKA (chloride voltage-gated channel Ka)
- HEATR9 (HEAT repeat containing 9)
- POP5 (POP5 ribonuclease P/MRP subunit)
- GH2 (growth hormone 2)
- HNF1B (HNF1 homeobox B)
- EMCN (endomucin)
- ASCL5 (achaete-scute family bHLH transcription factor 5)
- PITX2 (paired like homeodomain 2)
- COL19A1 (collagen type XIX alpha 1 chain)
- TBX22 (T-box transcription factor 22)
- DMP1 (dentin matrix acidic phosphoprotein 1)
- PTGER4 (prostaglandin E receptor 4)
- RFTN2 (raftlin family member 2)
- NAA11 (N-alpha-acetyltransferase 11, NatA catalytic subunit)
- ZAP70 (zeta chain of T cell receptor associated protein kinase 70)
- FAM181B (family with sequence similarity 181 member B)
- PNMA6F (PNMA family member 6F)
- DGKG (diacylglycerol kinase gamma)
- PARVG (parvin gamma)
- COL11A2 (collagen type XI alpha 2 chain)
- PABPC4L (poly(A) binding protein cytoplasmic 4 like)
- PHAF1 (phagophore assembly factor 1)
- CCDC198 (coiled-coil domain containing 198)
- IL1A (interleukin 1 alpha)
- MPIG6B (megakaryocyte and platelet inhibitory receptor G6b)
- CIMAP3 (ciliary microtubule associated protein 3)
- PLCD4 (phospholipase C delta 4)
- DYDC1 (DPY30 domain containing 1)
- WFDC8 (WAP four-disulfide core domain 8)
- GCSAM (germinal center associated signaling and motility)
- GLOD5 (glyoxalase domain containing 5)
- NKX6-2 (NK6 homeobox 2)
- CCER2 (coiled-coil glutamate rich protein 2)
- MYLK2 (myosin light chain kinase 2)
- SSC5D (scavenger receptor cysteine rich family member with 5 domains)
- TRPC6 (transient receptor potential cation channel subfamily C member 6)
- CRYAB (crystallin alpha B)
- LENG9 (leukocyte receptor cluster member 9)
- TBL1XR1 (TBL1X/Y related 1)
- GMIP (GEM interacting protein)
- MOB1B (MOB kinase activator 1B)
- SEC23B (SEC23 homolog B, COPII component)
- DOCK3 (dedicator of cytokinesis 3)
- RSF1 (remodeling and spacing factor 1)
- URB2 (URB2 ribosome biogenesis homolog)
- PRKN (parkin RBR E3 ubiquitin protein ligase)
- SDHAF3 (succinate dehydrogenase complex assembly factor 3)
- TGFB1 (transforming growth factor beta 1)
- GCNT2 (glucosaminyl (N-acetyl) transferase 2 (I blood group))
- MACROD2 (mono-ADP ribosylhydrolase 2)
- ATP2B2 (ATPase plasma membrane Ca2+ transporting 2)
- POLM (DNA polymerase mu)
- CHAC1 (ChaC glutathione specific gamma-glutamylcyclotransferase 1)
- MYO5C (myosin VC)
- PSMD3 (proteasome 26S subunit, non-ATPase 3)
- GPSM2 (G protein signaling modulator 2)
- PIGV (phosphatidylinositol glycan anchor biosynthesis class V)
- NEXN (nexilin F-actin binding protein)
- RAG1 (recombination activating 1)
- KIF1C-AS1 (KIF1C antisense RNA 1)
- CKMT1A (creatine kinase, mitochondrial 1A)
- NGF (nerve growth factor)
- PARD6B (par-6 family cell polarity regulator beta)
- ZBTB35 (zinc finger and BTB domain containing 35)
- ENG (endoglin)
- BNIPL (BCL2 interacting protein like)
- PRRT3 (proline rich transmembrane protein 3)
- ATP1A4 (ATPase Na+/K+ transporting subunit alpha 4)
- CSMD3 (CUB and Sushi multiple domains 3)
- PADI4 (peptidyl arginine deiminase 4)
- SOCS4 (suppressor of cytokine signaling 4)
- FZD8 (frizzled class receptor 8)
- ETFBKMT (electron transfer flavoprotein subunit beta lysine methyltransferase)
- ACRBP (acrosin binding protein)
- AZGP1 (alpha-2-glycoprotein 1, zinc-binding)
- TNFRSF1B (TNF receptor superfamily member 1B)
- ZMYM4 (zinc finger MYM-type containing 4)
- FUT3 (fucosyltransferase 3 (Lewis blood group))
- ARMC12 (armadillo repeat containing 12)
- MIGA2 (mitoguardin 2)
- VCX (variable charge X-linked)
- CD8B (CD8 subunit beta)
- TRIM73 (tripartite motif containing 73)
- SLC39A4 (solute carrier family 39 member 4)
- RACGAP1 (Rac GTPase activating protein 1)
- COL26A1 (collagen type XXVI alpha 1 chain)
- MED27 (mediator complex subunit 27)
- FRMD4A (FERM domain containing 4A)
- SERTM1 (serine rich and transmembrane domain containing 1)
- C2orf72 (chromosome 2 open reading frame 72)
- CTCFL (CCCTC-binding factor like)
- TMEM196 (transmembrane protein 196)
- ARRDC3 (arrestin domain containing 3)
- PLCE1 (phospholipase C epsilon 1)
- CREB3L2 (cAMP responsive element binding protein 3 like 2)
- CADM3 (cell adhesion molecule 3)
- GULP1 (GULP PTB domain containing engulfment adaptor 1)
- ST3GAL1 (ST3 beta-galactoside alpha-2,3-sialyltransferase 1)
- UCMA (upper zone of growth plate and cartilage matrix associated)
- PLA2G2A (phospholipase A2 group IIA)
- KCNJ6 (potassium inwardly rectifying channel subfamily J member 6)
- DHRS7B (dehydrogenase/reductase 7B)
- KANSL1L (KAT8 regulatory NSL complex subunit 1 like)
- SLC12A7 (solute carrier family 12 member 7)
- EMC8 (ER membrane protein complex subunit 8)
- AMDHD2 (amidohydrolase domain containing 2)
- ARL4D (ARF like GTPase 4D)
- SERF1B (small EDRK-rich factor 1B)
- NRIP2 (nuclear receptor interacting protein 2)
- SNX12 (sorting nexin 12)
- ZNF626 (zinc finger protein 626)
- TBC1D16 (TBC1 domain family member 16)
- ATF6B (activating transcription factor 6 beta)
- UBR5 (ubiquitin protein ligase E3 component n-recognin 5)
- TMEM190 (transmembrane protein 190)
- UBL4A (ubiquitin like 4A)
- OTUD7B (OTU deubiquitinase 7B)
- FUT9 (fucosyltransferase 9)
- ARHGAP39 (Rho GTPase activating protein 39)
- ARK2N (arkadia (RNF111) N-terminal like PKA signaling regulator 2N)
- CSMD2 (CUB and Sushi multiple domains 2)
- HIGD2A (HIG1 hypoxia inducible domain family member 2A)
- ZNF860 (zinc finger protein 860)
- RNF149 (ring finger protein 149)
- SMAD2 (SMAD family member 2)
